CRCGN008_HEPG2_24H:B15
Homo sapiens, Harmonizome dataset Carcinogenome Chemical Perturbation Carcinogenicity Signatures

metronidazole 10.25 um perturbation at 24 h in HEPG2 (Carcinogenome)

Set type: small molecule perturbation
Association: gene-small molecule perturbation associations by differential expression of gene following small molecule perturbation
Measurement: gene expression by L1000 assay

Increased expression (40):
- INTS3 (integrator complex subunit 3)
- INPP4B (inositol polyphosphate-4-phosphatase type II B)
- MLLT11 (MLLT11 transcription factor 7 cofactor)
- LOC122526780 (uncharacterized LOC122526780)
- MYLK (myosin light chain kinase)
- EPHB2 (EPH receptor B2)
- NUDT9 (nudix hydrolase 9)
- ABHD6 (abhydrolase domain containing 6, acylglycerol lipase)
- GSTZ1 (glutathione S-transferase zeta 1)
- SSBP2 (single stranded DNA binding protein 2)
- APBB2 (amyloid beta precursor protein binding family B member 2)
- PRR15L (proline rich 15 like)
- GPER1 (G protein-coupled estrogen receptor 1)
- GNA15 (G protein subunit alpha 15)
- IKBKE (inhibitor of nuclear factor kappa B kinase subunit epsilon)
- CCNF (cyclin F)
- PCDHB11 (protocadherin beta 11)
- KIF20A (kinesin family member 20A)
- TBP (TATA-box binding protein)
- CRTAP (cartilage associated protein)
- ADH5 (alcohol dehydrogenase 5 (class III), chi polypeptide)
- SPANXA1 (sperm protein associated with the nucleus, X-linked, family member A1)
- AKR7A3 (aldo-keto reductase family 7 member A3)
- DEFA6 (defensin alpha 6)
- MAP7 (microtubule associated protein 7)
- PAF1 (PAF1 component of Paf1/RNA polymerase II complex)
- NCBP3 (nuclear cap binding subunit 3)
- DEFA5 (defensin alpha 5)
- EIF4E (eukaryotic translation initiation factor 4E)
- UFSP2 (UFM1 specific peptidase 2)
- SCG5 (secretogranin V)
- DNAJC15 (DnaJ heat shock protein family (Hsp40) member C15)
- SCRN1 (secernin 1)
- TLR4 (toll like receptor 4)
- MN1 (MN1 proto-oncogene, transcriptional regulator)
- PSMD8 (proteasome 26S subunit, non-ATPase 8)
- KAT5 (lysine acetyltransferase 5)
- MPDU1 (mannose-P-dolichol utilization defect 1)
- TSPAN5 (tetraspanin 5)
- PCDHB13 (protocadherin beta 13)

Decreased expression (19):
CCNB2, OXA1L, STUB1, DHRS7, TLCD3A, PLK1, IARS2, FASTKD5, MTA1, CHIC2, CLDN1, DERA, TMED3, ST6GALNAC2, CCNB1, TMEM160, PSMB10, SFRP5, PLCD1
